Gene list: AE-28-LX10_10uM
Species: Homo sapiens
Database: Harmonizome dataset NIBR DRUG-seq U2OS MoA Box Gene Expression Profiles
Description: Dose=10uM, n-Hexadecylphosphonocholine, Angiogenesis Inhibitors, proliferation inhibitor targeting PCYT1A (Novartis, 3600)
Link: https://pubchem.ncbi.nlm.nih.gov/compound/3600
Set type: drug perturbation
Association: gene-drug perturbation associations by differential expression of gene following drug perturbation
Measurement: gene expression by RNA-seq

Increased expression (4):
RPLP2 SNRPD2 SRI RPA3
